# CGS 35066

Organism: Homo sapiens
Source: Enrichr library Proteomics Drug Atlas 2023
Set type: proteins whose abundance changes after treatment with a compound
Resource: https://www.nature.com/articles/s41587-022-01539-0

Up-regulated or higher (147):
ADCK1 ALDH1A1 ANKRD10 ANKRD12 AP1S1 ATP13A2 BBS9 BCORL1 BICRA BMP1 BTBD3 CBX6 CCDC112 CCN1 CCNA1 CCNB1 CCNB2 CDC37 CDC45 CEP72 CLTA CNBP CREBZF DAAM1 DBNL
DDX46 DMD DMWD DNAH6 ECE1 EEF1A1 EIF1AX ENPP1 ENTPD4 EPHA5 EVL F3 FAT2 FBF1 FBXO34 FBXO42 FGFBP1 FGG FHL2 GAS6 GCAT GSTO2 H3C1 HCFC2 IFFO2
IGFN1 IL6ST IP6K2 KCNAB1 KCTD6 KDELR1 KDELR2 KDSR KIAA1210 KLHDC3 KMT5B LEPROTL1 LMO4 LMX1B LRRC14 LTN1 LYST LZTS1 MAPKBP1 MARVELD3 MBD4 MEF2A MIB2 MIPOL1 MKRN3
MPHOSPH9 MYH4 NABP2 NCAPH2 NDFIP2 NFYA ODF2L PDGFC PHLPP2 PIGU PKHD1L1 PKMYT1 PLEKHH2 PLK4 PMS2 PPM1L PPP1R15B PTPRB PTRHD1 QTGAL RABGGTB RCHY1 RDH10 RFXAP RHOD
RNF166 RPS29 RTN3 SERINC3 SERINC5 SGMS1 SMIM19 SNRK SNX29 SPAG17 SPSB3 SQSTM1 SS18 STC2 TAF1A TBC1D14 TIGD5 TIMM17A TIPE1 TMC7 TMEM106C TMEM222 TMEM51 TMEM64 TMPPE
TNFRSF12A TSPYL2 TTC39B TUBAL3 UGCG USP48 UTP14C VAPA VSIR ZMYND19 ZNF100 ZNF146 ZNF335 ZNF561 ZNF566 ZNF57 ZNF587 ZNF675 ZNF729 ZNF799 ZNF827 ZXDC

Down-regulated or lower (145):
- DHRS2 (dehydrogenase/reductase 2)
- TM7SF2 (transmembrane 7 superfamily member 2)
- ARHGEF4 (Rho guanine nucleotide exchange factor 4)
- NRBF2 (nuclear receptor binding factor 2)
- RCN2 (reticulocalbin 2)
- MEGF8 (multiple EGF like domains 8)
- WIPI2 (WD repeat domain, phosphoinositide interacting 2)
- EID2 (EP300 interacting inhibitor of differentiation 2)
- RNF126 (ring finger protein 126)
- CALM2 (calmodulin 2)
- NECTIN1 (nectin cell adhesion molecule 1)
- RETREG1 (reticulophagy regulator 1)
- TPP1 (tripeptidyl peptidase 1)
- TMEM179B (transmembrane protein 179B)
- PPP1R14B (protein phosphatase 1 regulatory inhibitor subunit 14B)
- EIF4EBP2 (eukaryotic translation initiation factor 4E binding protein 2)
- ZSCAN26 (zinc finger and SCAN domain containing 26)
- RBMXL2 (RBMX like 2)
- GTF2A1 (general transcription factor IIA subunit 1)
- PFKFB1 (6-phosphofructo-2-kinase/fructose-2,6-biphosphatase 1)
- MYO7B (myosin VIIB)
- TRAK1 (trafficking kinesin protein 1)
- PCMTD1 (protein-L-isoaspartate (D-aspartate) O-methyltransferase domain containing 1)
- TXNDC15 (thioredoxin domain containing 15)
- TTLL4 (tubulin tyrosine ligase like 4)
- SOD1 (superoxide dismutase 1)
- ETAA1 (ETAA1 activator of ATR kinase)
- MTMR3 (myotubularin related protein 3)
- FUNDC1 (FUN14 domain containing 1)
- SULT1C2 (sulfotransferase family 1C member 2)
- STMN2 (stathmin 2)
- DEDD (death effector domain containing)
- ADGRG6 (adhesion G protein-coupled receptor G6)
- ZNF564 (zinc finger protein 564)
- ARL2BP (ARF like GTPase 2 binding protein)
- STMN1 (stathmin 1)
- SDF2 (stromal cell derived factor 2)
- BLOC1S5 (biogenesis of lysosomal organelles complex 1 subunit 5)
- ADM (adrenomedullin)
- FGB (fibrinogen beta chain)
- MAP3K6 (mitogen-activated protein kinase kinase kinase 6)
- IFI30 (IFI30 lysosomal thiol reductase)
- ANKRD36C (ankyrin repeat domain 36C)
- APLP1 (amyloid beta precursor like protein 1)
- AGTRAP (angiotensin II receptor associated protein)
- DDX60L (DExD/H-box 60 like)
- TTC1 (tetratricopeptide repeat domain 1)
- DNAH14 (dynein axonemal heavy chain 14)
- ANKRD13C (ankyrin repeat domain 13C)
- SGK3 (serum/glucocorticoid regulated kinase family member 3)
- VAV1 (vav guanine nucleotide exchange factor 1)
- IFT172 (intraflagellar transport 172)
- RAD52 (RAD52 DNA repair protein)
- SLC29A2 (solute carrier family 29 member 2)
- TPM2 (tropomyosin 2)
- KMT2C (lysine methyltransferase 2C)
- TANC2 (tetratricopeptide repeat, ankyrin repeat and coiled-coil containing 2)
- B4GALNT1 (beta-1,4-N-acetyl-galactosaminyltransferase 1)
- SUGCT (succinyl-CoA:glutarate-CoA transferase)
- MFAP3L (microfibril associated protein 3 like)
- COPRS (coordinator of PRMT5 and differentiation stimulator)
- ZNF362 (zinc finger protein 362)
- FAT3 (FAT atypical cadherin 3)
- ZNF428 (zinc finger protein 428)
- KLHL22 (kelch like family member 22)
- AKT1S1 (AKT1 substrate 1)
- NFIB (nuclear factor I B)
- BSDC1 (BSD domain containing 1)
- ANKRD22 (ankyrin repeat domain 22)
- PARPBP (PARP1 binding protein)
- CLNS1A (chloride nucleotide-sensitive channel 1A)
- LRRK1 (leucine rich repeat kinase 1)
- PSMB9 (proteasome 20S subunit beta 9)
- TESC (tescalcin)
- CDK18 (cyclin dependent kinase 18)
- ZNF552 (zinc finger protein 552)
- RCE1 (Ras converting CAAX endopeptidase 1)
- PTPDC1 (protein tyrosine phosphatase domain containing 1)
- ABRACL (ABRA C-terminal like)
- CDS2 (CDP-diacylglycerol synthase 2)
- COX6B1 (cytochrome c oxidase subunit 6B1)
- IGFBP2 (insulin like growth factor binding protein 2)
- MORC4 (MORC family CW-type zinc finger 4)
- FBRS (fibrosin)
- FRK (fyn related Src family tyrosine kinase)
- CFAP410 (cilia and flagella associated protein 410)
- TMEM231 (transmembrane protein 231)
- CMC1 (C-X9-C motif containing 1)
- PPP1R2B (PPP1R2 family member B)
- GLRX5 (glutaredoxin 5)
- SHANK3 (SH3 and multiple ankyrin repeat domains 3)
- BLOC1S3 (biogenesis of lysosomal organelles complex 1 subunit 3)
- GALNT6 (polypeptide N-acetylgalactosaminyltransferase 6)
- ZNF275 (zinc finger protein 275)
- METRN (meteorin, glial cell differentiation regulator)
- LANCL3 (LanC like family member 3)
- FAM177A1 (family with sequence similarity 177 member A1)
- BRD8 (bromodomain containing 8)
- TCEAL8 (transcription elongation factor A like 8)
- REX1BD (required for excision 1-B domain containing)
- KIF13A (kinesin family member 13A)
- NR4A2 (nuclear receptor subfamily 4 group A member 2)
- MXRA7 (matrix remodeling associated 7)
- SLC35F2 (solute carrier family 35 member F2)
- ENC1 (ectodermal-neural cortex 1)
- SLC38A12 (solute carrier family 38 member 12)
- AMOT (angiomotin)
- ERC2 (ELKS/RAB6-interacting/CAST family member 2)
- ZIC2 (Zic family zinc finger 2)
- CFAP58 (cilia and flagella associated protein 58)
- COQ9 (coenzyme Q9)
- PTMA (prothymosin alpha)
- YPEL5 (yippee like 5)
- NAA38 (N-alpha-acetyltransferase 38, NatC auxiliary subunit)
- RASSF2 (Ras association domain family member 2)
- B2M (beta-2-microglobulin)
- SLC41A2 (solute carrier family 41 member 2)
- PTMS (parathymosin)
- TPM4 (tropomyosin 4)
- SLC19A2 (solute carrier family 19 member 2)
- B4GALT4 (beta-1,4-galactosyltransferase 4)
- NUDT18 (nudix hydrolase 18)
- SYAP1 (synapse associated protein 1)
- CRCP (CGRP receptor component)
- FZD7 (frizzled class receptor 7)
- FGFR1OP2 (FGFR1 oncogene partner 2)
- CCDC57 (coiled-coil domain containing 57)
- VASN (vasorin)
- SNX33 (sorting nexin 33)
- CNST (consortin, connexin sorting protein)
- CCDC102A (coiled-coil domain containing 102A)
- FTL (ferritin light chain)
- ZNF160 (zinc finger protein 160)
- RWDD2B (RWD domain containing 2B)
- MYH7B (myosin heavy chain 7B)
- CD58 (CD58 molecule)
- MYH13 (myosin heavy chain 13)
- ZNF839 (zinc finger protein 839)
- ALDH1L2 (aldehyde dehydrogenase 1 family member L2)
- TPM1 (tropomyosin 1)
- IRGQ (immunity related GTPase Q)
- LRP10 (LDL receptor related protein 10)
- PFKFB4 (6-phosphofructo-2-kinase/fructose-2,6-biphosphatase 4)
- YIF1B (Yip1 interacting factor homolog B, membrane trafficking protein)
- BRD10 (bromodomain containing 10)
